BRD-K33272502_DG-041_A549_6.0_h_40.0_um
Homo sapiens, Harmonizome dataset LINCS L1000 CMAP Signatures of Differentially Expressed Genes for Small Molecules

Set type: small molecule perturbation
Association: gene-small molecule associations by differential expression of gene following small molecule perturbation
Measurement: gene expression by L1000 assay

Increased expression (227):
1060P11.3, AARS1, ABLIM1, ACBD3, ADAMTS1, AKAP12, AKAP8L, ANK2, AREG, ARG2, ARHGAP29, ARHGEF2, ARMCX3, ASNS, ATF3, ATF4, BHLHE40, BIRC2, BMP2, BTG1, BTG2, BTG3, CA2, CAPN6, CARS1,
CCL20, CCN1, CCN2, CCNL1, CD55, CEBPG, CELF2, CLIC4, CMAHP, CREB3L2, CRELD2, CRISPLD2, CRY1, CSGALNACT2, CTH, CTNNAL1, CXCL1, CXCL2, CXCL3, CXCL8, CYP1B1, DDIT3, DDX10, DLC1, DNAJB1,
DNAJB2, DNAJB9, DNAJC3, DUSP1, DUSP10, DUSP5, DUSP6, EGFR, EGR1, EGR2, EGR3, EIF1, EIF2AK3, ELF1, ELL2, EMP1, EPRS1, EREG, ETS1, F3, FEM1C, FHL2, FKBP11, FNDC3A, FNDC3B,
FOS, FOSB, FOSL1, FOSL2, G0S2, GAB2, GADD45A, GADD45B, GARS1, GEM, GFPT1, GRB10, H1-0, HBEGF, HERPUD1, HIPK1, HSP90B1, HSPA13, HSPA1A, HSPA5, HSPA6, HYOU1, IER3, IFRD1, IGF2BP2,
IGHD, IGHM, IGKC, IGKV1-5, IGKV3-20, IGKV4-1, IGL, IGLJ3, IGLV1-40, IGLV2-23, IGLV3-19, IL1A, IL6, INHBA, IRS2, ISG20, ITCH, JMJD1C, JUN, JUNB, JUND, KDM3A, KLF2, KLF4, KLF6,
KLF7, KLF9, LARP6, LDLR, LIF, LMNA, LPL, MAFF, MANF, MAP1LC3B, MBNL2, MCL1, MEX3C, MICAL2, MIR22HG, MS4A1, MT1E, MUC5B, MYC, NAMPT, NANS, NAV2, NEDD4L, NFIL3, NFKBIA,
NIBAN1, NR4A1, NR4A2, NR4A3, NUCB2, PCK2, PELI1, PER1, PER2, PGGHG, PHLDA1, PIGA, PLPP3, PMAIP1, POU2AF1, PPIB, PPP1R15A, PRNP, PTGS2, PTP4A1, PTX3, RCAN1, RELB, RGCC, RHOB,
RIPK2, RSRC2, RYBP, S100P, SARS1, SAT1, SCGB2A2, SDC4, SDF2L1, SEC24A, SEC31A, SERP1, SERPINB2, SERPINE1, SFTPB, SIK1, SIK3, SLC19A2, SLC25A36, SLC2A3, SLC3A2, SLC7A1, SNAPC1, SPEN, SRRM2,
STC2, STK17A, STK17B, TAF1D, TARS1, TES, TFF3, THBS1, TIPARP, TNFAIP3, TNFRSF12A, TNIP1, TREM1, TRIB3, TRIO, TSC22D1, TSC22D3, TUFT1, UFM1, UPP1, VEGFA, WARS1, XBP1, YARS1, ZEB2,
ZFP36, ZNF24

Decreased expression (74):
- UNG (uracil DNA glycosylase)
- DOK4 (docking protein 4)
- RNF43 (ring finger protein 43)
- RNASET2 (ribonuclease T2)
- RPA1 (replication protein A1)
- KIF20A (kinesin family member 20A)
- FGFR2 (fibroblast growth factor receptor 2)
- SOX11 (SRY-box transcription factor 11)
- SLC35E2B (solute carrier family 35 member E2B)
- NMU (neuromedin U)
- RBP1 (retinol binding protein 1)
- MAT2A (methionine adenosyltransferase 2A)
- YWHAB (tyrosine 3-monooxygenase/tryptophan 5-monooxygenase activation protein beta)
- TRIM14 (tripartite motif containing 14)
- B3GNT1
- CCND1 (cyclin D1)
- MDK (midkine)
- LBR (lamin B receptor)
- TSKU (tsukushi, small leucine rich proteoglycan)
- EMX2 (empty spiracles homeobox 2)
- NQO2 (N-ribosyldihydronicotinamide:quinone dehydrogenase 2)
- TMEM14A (transmembrane protein 14A)
- WNT5A (Wnt family member 5A)
- C1QB (complement C1q B chain)
- NTS (neurotensin)
- ANXA4 (annexin A4)
- PERP (p53 apoptosis effector related to PMP22)
- CCNA2 (cyclin A2)
- IFITM1 (interferon induced transmembrane protein 1)
- HOXA5 (homeobox A5)
- GZMA (granzyme A)
- C1RL (complement C1r subcomponent like)
- KIF18B (kinesin family member 18B)
- HPGD (15-hydroxyprostaglandin dehydrogenase)
- NELL2 (neural EGFL like 2)
- SCARB2 (scavenger receptor class B member 2)
- SLC1A1 (solute carrier family 1 member 1)
- CCNF (cyclin F)
- LYPD1 (LY6/PLAUR domain containing 1)
- HDAC1 (histone deacetylase 1)
- GINS1 (GINS complex subunit 1)
- ARL4C (ARF like GTPase 4C)
- PBX1 (PBX homeobox 1)
- RRM2 (ribonucleotide reductase regulatory subunit M2)
- NAP1L1 (nucleosome assembly protein 1 like 1)
- NCAPD2 (non-SMC condensin I complex subunit D2)
- LYZ (lysozyme)
- HMGN3 (high mobility group nucleosomal binding domain 3)
- B4GALT5 (beta-1,4-galactosyltransferase 5)
- HSD17B11 (hydroxysteroid 17-beta dehydrogenase 11)
- BLCAP (BLCAP apoptosis inducing factor)
- ADD3 (adducin 3)
- ITGB2 (integrin subunit beta 2)
- COL3A1 (collagen type III alpha 1 chain)
- TNFSF10 (TNF superfamily member 10)
- CXCL9 (C-X-C motif chemokine ligand 9)
- ACTG2 (actin gamma 2, smooth muscle)
- TSPAN12 (tetraspanin 12)
- LIPA (lipase A, lysosomal acid type)
- OLFM1 (olfactomedin 1)
- SKP2 (S-phase kinase associated protein 2)
- ALDH3A1 (aldehyde dehydrogenase 3 family member A1)
- INSM1 (INSM transcriptional repressor 1)
- ID2 (inhibitor of DNA binding 2)
- FANCL (FA complementation group L)
- COL1A2 (collagen type I alpha 2 chain)
- PPP1R3C (protein phosphatase 1 regulatory subunit 3C)
- S100A8 (S100 calcium binding protein A8)
- PRKCB (protein kinase C beta)
- CD300A (CD300a molecule)
- CCND3 (cyclin D3)
- CYP3A5 (cytochrome P450 family 3 subfamily A member 5)
- RUNX3 (RUNX family transcription factor 3)
- GPX2 (glutathione peroxidase 2)
